CPC015 MCF7 6H-nsc 663284-10.0
Homo sapiens, Enrichr library LINCS L1000 Chem Pert

Set type: genes differentially expressed after treatment with a drug or compound
Resource: https://clue.io/

Up-regulated or higher (24):
- ADAP2 (ArfGAP with dual PH domains 2)
- CACNA1D (calcium voltage-gated channel subunit alpha1 D)
- CCND2 (cyclin D2)
- CDC40 (cell division cycle 40)
- EBNA1BP2 (EBNA1 binding protein 2)
- FN1 (fibronectin 1)
- GABRA6 (gamma-aminobutyric acid type A receptor subunit alpha6)
- GYS1 (glycogen synthase 1)
- HEMK1 (HemK methyltransferase 1, mitochondrial release factors N(5)-glutamine)
- HRH3 (histamine receptor H3)
- HSPH1 (heat shock protein family H (Hsp110) member 1)
- ITPR2 (inositol 1,4,5-trisphosphate receptor type 2)
- KAZALD1 (Kazal type serine peptidase inhibitor domain 1)
- LTA (lymphotoxin alpha)
- MMP2 (matrix metallopeptidase 2)
- POU5F1P4 (POU class 5 homeobox 1 pseudogene 4)
- RAD50 (RAD50 double strand break repair protein)
- TAF1A (TATA-box binding protein associated factor, RNA polymerase I subunit A)
- UBQLN2 (ubiquilin 2)
- ZNF821 (zinc finger protein 821)
- ZNF83 (zinc finger protein 83)
- ZNF862 (zinc finger protein 862)
- ZSCAN32 (zinc finger and SCAN domain containing 32)
- ZSWIM1 (zinc finger SWIM-type containing 1)

Down-regulated or lower (11):
CACNB1, DOCK6, P2RY2, FGA, EPB41L1, DHX29, RBCK1, P2RY14, ACRV1, NTRK2, DDX5
